Organism: Mus musculus
Source: Enrichr library RNAseq Automatic GEO Signatures Mouse
Set type: genes differentially expressed between conditions of a GEO RNA-seq study

Up-regulated or higher (250):
Plod2, Pnpla8, Heatr1, Cep126, Nolc1, Itprid2, Cdc37l1, Plaur, Itga6, Slc39a6, Spsb4, Pmaip1, Eif2s3x, Ablim1, Rap1b, Etv4, Srpra, Ralb, Mrpl19, Pakap, Pak4, Tspan15, C1galt1c1, Mapk8ip3, Lmbrd1,
Cd2ap, Cntnap5a, Desi2, Galnt7, Hipk3, Nrbp1, Ugcg, Strbp, Hid1, Ier3, Esam, Unc13c, Itga2, Smim3, Kctd10, Iars1, Mcfd2, Naa25, Tpm4, Gm17944, Prkx, Mcam, Ezr, Nedd4, Cbx3,
Tcim, Dusp4, Camk1d, Ero1a, Ptprj, Arhgap35, Wars2, Net1, Pax8, Sec24d, Ascc3, E2f3, Vldlr, Ybx3, Smim15, Wipi1, Lmo7, Itgb3, Arl5b, Clca3a2, Abhd17b, Ro60, Lztfl1, Slc15a4, Tmem131l,
Actn1, Bbc3, Tuba1a, Gprc5a, Eif5a2, Rnf128, Npm1, Katnbl1, Ddit4, Dpp7, Abhd4, Abcc4, Kras, Psmd8, Rin1, Traf4, Ttc12, Atp6v1b2, Ano6, Ap3m1, Asns, Tmc3, Slc3a2, Ppp2r2b, Lamb3,
Rnf169, Nid1, Itga3, Acly, S100a6, Serpine2, Map4k4, Slc11a2, Rrp12, Rab11fip5, Flnc, Tec, Nbeal2, Flrt3, Ipo5, Ttll7, Vat1, Sgsm2, Rhpn2, Wnt10a, Orm1, Dusp10, Atp11c, Lgals3, Cav1,
Ttc3, Tjp1, Nectin2, Nudcd1, Ikbke, Pdgfb, Tmem183a, Tspan8, Mdn1, Ireb2, Fnip2, Ripor2, Rnmt, Slc19a2, Serpinb9b, Pdgfa, Cox5a, Utp15, Ube2b, Rdh10, F2rl1, Pgrmc2, Ipo9, Tmx3, Nmt2,
Srp72, Capza1, Arap2, Prkacb, Gcnt1, Mapk6, Tubb4b, Wnt7a, Gcnt3, Timp2, Atf3, B3galnt2, Tmem151a, Atp7a, Srebf2, Jund, Flnb, Pum3, Lrrfip1, Rprd1a, Apaf1, Btg2, Tcea1, Cct8, Tom1l1,
Scyl2, Ppl, Sesn2, Ftl1, Adam8, Tmem33, Ccl2, Smpd3, Cpt1c, Ripk4, Epg5, Iqgap1, Cxadr, Hmga2, Wdr7, Capza1-ps1, 2410002F23Rik, H2-DMa, Selenot, Scd1, Lnpk, Ctsl, Vamp3, Actg1, Fam117b,
Tubb2b, Vps37b, L3mbtl3, Eda2r, Krt20, Lig3, Sec23a, Nras, Naa50, Cxcl1, Plec, Slc25a24, Zwint, Xpnpep2, Agrn, Daam1, Pi4k2b, Kpna1, Myo9a, Arf2, Dennd1b, Wnt7b, Slc20a1, Atp6v1c1, Anxa8,
Pdcd11, Msln, Hspa4l, Bcar3, Wnt9a, Stard5, Taf4b, Cyp2s1, Gpr137b, Atp13a3, Lbh, Aldh18a1, Rhob, Styx-ps, Rrm2b, Aacs, Hsp90aa1, Far1, Cttnbp2nl, Serinc1, Psme4, Ranbp2, Krt19, Adam15, Tgfbr2

Down-regulated or lower (250):
Abca1 Abca8a Abca8b Abcb7 Acaa1a Acadm Acnat1 Acox2 Adamts1 Adamts6 Adamts9 Adarb1 Afm Afmid Agt Ahcy Ahcyl2 Alb Alcam Aldh1a1 Aldh2 Aldob Alpl Ambp Amot
Angptl4 Antxr2 Apcs Apmap Apoc2 Apoe App Appl2 Arl6ip5 Arrb1 Asah2 Aspa Asph Bex1 Bicc1 Bphl C1ra C2 C3 C4b C4bp Cacna1h Cadm1 Camk2n1 Ccnd2
Cdh16 Cdh17 Cemip2 Cfh Cfi Cflar Chsy1 Clcn5 Clec2d Cntnap2 Col12a1 Col16a1 Col4a5 Colgalt2 Corin Cotl1 Cp Cpe Cpq Cpt1a Ctso Cttnbp2 Cybb Cyp2d22 D630003M21Rik
Dab2 Ddc Dipk2a Crp Dnajc22 Dnajc9 Dock8 Ech1 Eci2 Edem1 Eepd1 Efemp1 Enc1 Ephx1 Ermp1 Fam107b Fam171b Fcgrt Fgd3 Fgfr2 Fn1 Foxq1 Galns Ganc Gc
Gbp9 Ggta1 Ghr Gjb1 Gk Glrx Gna11 Gnai1 Gsap Gsta4 Gstm2 Gstt1 Gstz1 H1f1 H1f5 Habp2 Herc6 Hhex Hmgcs2 Hpx Ifit1 Igfbp7 Igsf11 Il13ra1 Il1r1
Irgm2 Itih2 Ivns1abp Kansl1l Rbp2 Keg1 Khk Kifc3 Klb Lama4 Ldhd Lhx6 Lmcd1 Lrig1 Lurap1l Maf Magi1 Malrd1 Man2a1 Mdfic Mgst1 Mt2 Mylk Myo7a Nacc2
Ncald Nck2 Nmnat3 Nostrin Nrep Nrip2 Nrp1 Nrp2 Os9 Pah Palmd Pamr1 Pank1 Parp9 Pcdh7 Pdgfc Pdk1 Pdzk1ip1 Pea15a Phyhd1 Pla1a Plaat3 Plin3 Plpp3 Pola1
Porcn Postn Prex2 Prkar2b Proc Prodh2 Psmb10 Psme1 Psme2 Pyroxd2 Qpct Qsox1 Rab12 Rangap1 Rasgrf2 Rbl2 Rbp1 Rida Rigi Rnf7 Rrm1 Rrm2 Rtn4rl1 Selenbp1 Selenop
Sema3e Septin4 Sestd1 Spp1 Shmt1 Slc16a1 Slc23a2 Gda Slc39a11 Slc3a1 Slc7a7 Slco1a6 Socs2 Xdh Sox5 Spon2 Spp2 Ssr2 St3gal5 St6gal1 St6galnac6 Stc2 Stxbp6 Sumo3 Syne1
Sytl5 Tapbp Tex261 Tfr2 Tgtp1 Thnsl2 Tle5 Tll1 Tm7sf2 Tmem167b Tmem176a Tmem260 Tmx4 Tsen34 Ttr Txnip Uba7 Ugp2 Uhrf1 Uts2b Vamp5 Vil1 Vopp1 Vwa8 Zcchc24

Set: Matrix Associating Hnrnpu 3D GSE95111 1
Study: GSE95111
